# Ilc1 Cis-Regulatory Element Marked GSE101458 1

Organism: Mus musculus
Source: Enrichr library RNAseq Automatic GEO Signatures Mouse
Set type: genes differentially expressed between conditions of a GEO RNA-seq study

Up-regulated or higher (250):
Fgd4, Hspa8, Hvcn1, Hsp90aa1, Myo6, Gatad2a, Gm20537, Gnai2, Vps54, Sult5a1, Runx1, Gm28530, Txk, Taok1, Hspa1b, Gm42785, Zfp397, Stip1, Mbnl1, Snhg11, Gpr174, Cnbd2, Pdcd7, Gm12734, Cd68,
Top1, Inpp1, Aimp2, Ptpn6, Tpgs2, Ugt1a6a, Tec, Nr4a3, Manf, Gimap4, BC094916, Il4ra, Gm45038, BC051142, mt-Nd4, Adcy9, Kin, Utrn, B3glct, Gm42669, Gm9531, Mtmr6, Cuta, Itga6, Dcun1d1, Mtpn,
Mycbp2, Ugt1a6b, Cops9, Ints8, Taf13, Uqcc1, Nqo2, Chd9, Camk2b, Zmat3, Slc24a2, Ube2v1, Trappc2l, Iws1, Ivns1abp, Hid1, Gzmm, Tmem64, Tmc8, TCTE3, Gm17228, Lamtor2, Cyria, Cldnd2, Samd3,
Tmem38b, Rfx3, Gm18959, Vps50, Nopchap1, Nagpa, Zfand6, Cd69, Chchd1, H2-T22, Tmem131l, Mrpl33, Cd28, Edaradd, Cmah, Rnf145, Gm17131, Cnot6l, Ccdc92, Flvcr1, Xcl1, Tnfsf8, Rtn4, Satb1, Mrps16,
Nudt4, Gm5641, Gnb1, Bltp1, Cd3g, Bccip, Slc16a1, Ric1, Osm, Polr3h, Ppm1f, Nsg2, Gm42718, Klra6, Dock10, Gm5084, Pex1, Mup10, Smc2, Adgrl2, Prpf4b, Plcd3, Stoml2, Vipr1, Scimp,
Gtf3c6, Dnajb1, Ptprc, Pla2g15, Gm17132, Clk4, Cxcr3, Lyst, Gngt2, Rev3l, Mcm3ap, Ly6c2, Gm28438, Ifi203, Ighm, Pik3c3, Bambi, Slfn1, Rbm34, Arhgef11, Trbc2, Ormdl3, Ogt, Dtx1, Rbm12b1,
Stard4, Hmgn5, Gbp4, Gimap7, Dtwd1, Lpxn, Hsp90ab1, B4galnt1, Epsti1, Tacc2, Pabpc1, Myb, Hcls1, C1qtnf6, Zfyve16, Mmachc, Slc35c1, Armc6, Dnaja1, Lrrc47, Iscu, Tulp4, Ptges3, Mrps12, Hspe1,
Tcf7, Trim30a, Zfp592, Ppargc1b, Gm13331, Ranbp10, Pgp, Rbm4, Clybl, Luzp1, Mdm4, F2rl1, Stx3, Magi3, Lilrb4b, Dnajb9, Gm42927, AC132444.6, Tusc2, Sidt1, GM21750, Gm8696, mt-Co2, Kbtbd11, Bcl2a1b,
Ehd3, Gm14325, Mex3a, Mgat4a, Chordc1, Miga1, Tardbp, Nhsl3, Bcl2l1, Atp6-ps, Gm21909, Ly6a2, 9330161L09Rik, Mgst2, Hus1, Dmac2, Igfbp6, Ttn, Ugt1a7c, Ms4a6b, Gm8116, Ccdc6, Zfp369, Macf1, Znhit6,
Kit, Gm5157, Psmg2, Cd3d, Mcts1, mt-Cytb, Smarcb1, Saa3, Lcmt2, Gm15369, Evi2a, Ipo7, Aars1, Csf2, Dgka, Igkv1-110, Il21r, Naip6, Tmlhe, Hsph1, Hspa1a, Clip3, Arap2, Fgg

Down-regulated or lower (250):
Stx11, Pias3, Zfp319, Wscd2, 4930518I15Rik, Lrp1, 2610318N02Rik, Klrg1, Cfap100, Csnk1g2, Ccdc51, Pik3r1, Pctp, Tacc3, Gtpbp6, Prex1, Zfp146, Mapkbp1, Sulf2, Gzmb, Aifm2, Jtb, Bag6, Trappc12, Iqgap1,
Gtf2a1l, Jup, Col23a1, Stt3b, Nrarp, Klhl5, Tgfbr3, Tmem97, Gcnt7, Tmem198, Cep78, Trmt2a, Col4a4, Fgl2, Dhrs3, Incenp, Pabpn1, Apol7e, LTO1, Exoc3l, Colgalt1, Parp16, Trib1, Ppp2ca, Zfp68,
Elmo2, Gm10643, Dennd5a, Sap30l, Zfp219, Xylb, Gm14434, GM20721, Aplp2, Filip1, Rtl6, Ilf3, Gm14308, Srgap3, Capg, mt-Nd3, Hsdl1, Pink1, Prdx2, Cnep1r1, Ckap5, Vim, Mvb12b, Etfb, Ficd,
Zfp217, Klrk1, Chrnb2, Nudt3, Lpcat3, Rtl5, Tsc22d3, Dab2ip, Bcl11b, Chsy1, Polr2a, Ints4, Chtop, Gzma, Cma1, Arhgap11a, H2bc13, Shmt1, Copg1, Cd99l2, Mlec, Tusc1, Slc9a6, Pcbp3, Gm15953,
Zfp28, Fem1c, Zfp609, Gm9797, Ncapg, Rab33b, Gm21974, Dtd2, Nfatc1, Mterf1b, Mmgt2, Cry1, Ide, Dennd6b, Gm16327, Ddx28, Gm10182, Fsaf1, Serp2, Pter, Zfp867, Hbp1, Trib2, Fryl, Id2,
Tmem81, Abcb1b, Bmf, Dmap1, Cramp1, GM20388, Slc31a2, Prdm1, Tti2, Oplah, Tmsb15a, Maff, Nap1l4, Foxo3, Serpinb9b, Pbx1, Klrb1c, Rab27a, Erdr1x, Acsl4, Qng1, Wdr83, Gm6637, Txnip, Ccdc88c,
Trmt10c, Rnf25, Stk3, Hapln4, Cep15, Kif3a, Smyd2, Tmem140, Lsm10, Nkg7, Tmem115, Kcnn4, Chchd7, Parp8, Lig3, B3gnt7, Sesn1, Gm15971, Cstf1, Klf16, Axin1, Lsm4, Nabp2, Utp3, Kif15,
Zc2hc1c, Tektip1, Galnt3, Angptl4, Zfp677, H1f0, Sbk1, Gm11969, Tlk2, Clip4, Khdc1b, Tmem254, Dnase1l1, Nt5e, Ifi30, Capzb, Neurl4, Rad51d, Mbd5, Tcf3, Ttc39c, Abcc10, Mcfd2, Gcnt2, Ezr,
Wbp1l, Gas2, Cpt1a, Hmgn2, Rcc2, Dnaaf10, Ift27, Map7, Anxa9, Rad23a, Cuedc2, Bst2, Ahnak, RP23-457I3.2, Fbxo34, Kif16b, Ube2q1, Sars2, Slc23a3, Tceal3, Triap1, Gm16867, Bahcc1, Smim19, Eif2ak4,
Il12rb2, Pard6b, Ngrn, Cyp4f13, Nol4l, Ccdc43, Arid5a, Snrnp27, Itsn1, Klra9, Dhrs4, Timeless, Rap1gap2, Cd226, Arl14ep, Klrb1b, Zfp518a, 2210408I21Rik, Macroh2a1, Phf11b, Flot1, Khdc1a, Klf8, Nit2, Fam234b

Study: GSE101458
